# LJP006 SKBR3 24H-GDC-0941-0.12

Organism: Homo sapiens
Source: Enrichr library LINCS L1000 Chem Pert
Set type: genes differentially expressed after treatment with a drug or compound
Resource: https://clue.io/

Up-regulated or higher (58):
- AGR2 (anterior gradient 2, protein disulphide isomerase family member)
- AMIGO2 (adhesion molecule with Ig like domain 2)
- APOD (apolipoprotein D)
- ATP2A3 (ATPase sarcoplasmic/endoplasmic reticulum Ca2+ transporting 3)
- BIK (BCL2 interacting killer)
- CA1 (carbonic anhydrase 1)
- CAMK2N1 (calcium/calmodulin dependent protein kinase II inhibitor 1)
- CCL5 (C-C motif chemokine ligand 5)
- CD55 (CD55 molecule (Cromer blood group))
- CEACAM5 (CEA cell adhesion molecule 5)
- CEACAM6 (CEA cell adhesion molecule 6)
- CITED2 (Cbp/p300 interacting transactivator with ED-rich tail 2)
- CST3 (cystatin C)
- DNAJB6 (DnaJ heat shock protein family (Hsp40) member B6)
- DRAM1 (DNA damage regulated autophagy modulator 1)
- ERBB3 (erb-b2 receptor tyrosine kinase 3)
- ESR1 (estrogen receptor 1)
- EXPH5 (exophilin 5)
- F13A1 (coagulation factor XIII A chain)
- FCGBP (Fc gamma binding protein)
- FEZ1 (fasciculation and elongation protein zeta 1)
- FGFR2 (fibroblast growth factor receptor 2)
- GNLY (granulysin)
- GOLM1 (golgi membrane protein 1)
- HBD (hemoglobin subunit delta)
- HNMT (histamine N-methyltransferase)
- IDS (iduronate 2-sulfatase)
- IFI27 (interferon alpha inducible protein 27)
- KDM6A (lysine demethylase 6A)
- LGALS8 (galectin 8)
- MGLL (monoglyceride lipase)
- MLPH (melanophilin)
- MVP (major vault protein)
- NCALD (neurocalcin delta)
- NEDD4L (NEDD4 like E3 ubiquitin protein ligase)
- NIBAN1 (niban apoptosis regulator 1)
- NRIP1 (nuclear receptor interacting protein 1)
- PDGFC (platelet derived growth factor C)
- PDZD2 (PDZ domain containing 2)
- PLXNB2 (plexin B2)
- PROM1 (prominin 1)
- PRSS8 (serine protease 8)
- RTN2 (reticulon 2)
- SCNN1A (sodium channel epithelial 1 subunit alpha)
- SDC4 (syndecan 4)
- SELENBP1 (selenium binding protein 1)
- SELENOP (selenoprotein P)
- SKAP2 (src kinase associated phosphoprotein 2)
- SLC12A2 (solute carrier family 12 member 2)
- SLC67A1 (solute carrier family 67 member 1)
- SMPDL3A (sphingomyelin phosphodiesterase acid like 3A)
- SNX7 (sorting nexin 7)
- SPDEF (SAM pointed domain containing ETS transcription factor)
- TFF3 (trefoil factor 3)
- TPBG (trophoblast glycoprotein)
- TSPAN6 (tetraspanin 6)
- TST (thiosulfate sulfurtransferase)
- XBP1 (X-box binding protein 1)

Down-regulated or lower (49):
ADD3 ANP32E ATP5MC1 AURKA BIRC5 BUB1 CCL2 CCNA2 CDC20 CDK1 CDKN3 CENPA CEP55 CHPT1 CKS2 CYCS DLGAP5 FABP5 FXYD5 GAL HMMR IFRD2 IL1RN KIF18B KIF20A
KPNA2 KRT17 LBR LDHB LIMCH1 MELK NEK2 NUCKS1 PLK1 PRC1 PTTG1 RFC4 RFX5 RGS4 RGS5 RRM2 S100A2 SLC16A3 SPP1 TMPO TPX2 TSPYL5 UBE2C UBE2S
